Set: CPC006 LOVO 6H-valdecoxib-177.6
Species: Homo sapiens
Database: Enrichr library LINCS L1000 Chem Pert
Set type: genes differentially expressed after treatment with a drug or compound
Resource: https://clue.io/

Up-regulated or higher (81):
- ABCA5 (ATP binding cassette subfamily A member 5)
- ABCA6 (ATP binding cassette subfamily A member 6)
- ADAM10 (ADAM metallopeptidase domain 10)
- ADD3 (adducin 3)
- ADH5 (alcohol dehydrogenase 5 (class III), chi polypeptide)
- AKR1C2 (aldo-keto reductase family 1 member C2)
- ANK1 (ankyrin 1)
- AP1S1 (adaptor related protein complex 1 subunit sigma 1)
- AP3S2 (adaptor related protein complex 3 subunit sigma 2)
- ARID1A (AT-rich interaction domain 1A)
- ASRGL1 (asparaginase and isoaspartyl peptidase 1)
- ATXN10 (ataxin 10)
- BCR (BCR activator of RhoGEF and GTPase)
- BNC2 (basonuclin zinc finger protein 2)
- BRAP (BRCA1 associated protein)
- C5 (complement C5)
- CASP1 (caspase 1)
- CASP10 (caspase 10)
- CAT (catalase)
- CCKAR (cholecystokinin A receptor)
- CCL25 (C-C motif chemokine ligand 25)
- CD163 (CD163 molecule)
- CD4 (CD4 molecule)
- CD40 (CD40 molecule)
- CD69 (CD69 molecule)
- CDC14B (cell division cycle 14B)
- CEP135 (centrosomal protein 135)
- COCH (cochlin)
- COX7A2 (cytochrome c oxidase subunit 7A2)
- DNAI2 (dynein axonemal intermediate chain 2)
- DNMT3L (DNA methyltransferase 3 like)
- EBP (EBP cholestenol delta-isomerase)
- EEF1D (eukaryotic translation elongation factor 1 delta)
- EHD1 (EH domain containing 1)
- EIF4G3 (eukaryotic translation initiation factor 4 gamma 3)
- EPB41L1 (erythrocyte membrane protein band 4.1 like 1)
- ERG (ETS transcription factor ERG)
- FAM149B1 (family with sequence similarity 149 member B1)
- FERMT2 (FERM domain containing kindlin 2)
- FGF21 (fibroblast growth factor 21)
- GFAP (glial fibrillary acidic protein)
- GRM4 (glutamate metabotropic receptor 4)
- IGF2R (insulin like growth factor 2 receptor)
- IL13RA1 (interleukin 13 receptor subunit alpha 1)
- IMPDH1 (inosine monophosphate dehydrogenase 1)
- INPP5B (inositol polyphosphate-5-phosphatase B)
- IPO13 (importin 13)
- ITPR3 (inositol 1,4,5-trisphosphate receptor type 3)
- JUN (Jun proto-oncogene, AP-1 transcription factor subunit)
- KCNAB1 (potassium voltage-gated channel subfamily A regulatory beta subunit 1)
- KDR (kinase insert domain receptor)
- KIAA0753 (KIAA0753)
- KIF2C (kinesin family member 2C)
- KLHL35 (kelch like family member 35)
- NALF2 (NALCN channel auxiliary factor 2)
- NAV2 (neuron navigator 2)
- NEU2 (neuraminidase 2)
- NEUROG3 (neurogenin 3)
- NFIB (nuclear factor I B)
- NFX1 (nuclear transcription factor, X-box binding 1)
- NPY (neuropeptide Y)
- NR0B2 (nuclear receptor subfamily 0 group B member 2)
- NRP1 (neuropilin 1)
- PIP4K2B (phosphatidylinositol-5-phosphate 4-kinase type 2 beta)
- PRKAG2 (protein kinase AMP-activated non-catalytic subunit gamma 2)
- PYGL (glycogen phosphorylase L)
- RASA1 (RAS p21 protein activator 1)
- RPA2 (replication protein A2)
- SLC27A3 (solute carrier family 27 member 3)
- TERF2IP (TERF2 interacting protein)
- TRAPPC3 (trafficking protein particle complex subunit 3)
- TWF2 (twinfilin actin binding protein 2)
- USP14 (ubiquitin specific peptidase 14)
- WASHC3 (WASH complex subunit 3)
- ZNF783 (zinc finger protein 783)
- ZNF787 (zinc finger protein 787)
- ZNF79 (zinc finger protein 79)
- ZNHIT2 (zinc finger HIT-type containing 2)
- ZNHIT3 (zinc finger HIT-type containing 3)
- ZNHIT6 (zinc finger HIT-type containing 6)
- ZWILCH (zwilch kinetochore protein)

Down-regulated or lower (58):
- BZW1 (basic leucine zipper and W2 domains 1)
- LGI1 (leucine rich glioma inactivated 1)
- AHCYL2 (adenosylhomocysteinase like 2)
- FUT9 (fucosyltransferase 9)
- CD4 (CD4 molecule)
- GMDS (GDP-mannose 4,6-dehydratase)
- GCLC (glutamate-cysteine ligase catalytic subunit)
- EID1 (EP300 interacting inhibitor of differentiation 1)
- HFE (homeostatic iron regulator)
- H2BC8 (H2B clustered histone 8)
- CENPS (centromere protein S)
- ARID5B (AT-rich interaction domain 5B)
- ARFIP1 (ARF interacting protein 1)
- RPP38 (ribonuclease P/MRP subunit p38)
- CORO1A (coronin 1A)
- TXNL4B (thioredoxin like 4B)
- TRPV6 (transient receptor potential cation channel subfamily V member 6)
- DRAM1 (DNA damage regulated autophagy modulator 1)
- GABRQ (gamma-aminobutyric acid type A receptor subunit theta)
- CLCNKB (chloride voltage-gated channel Kb)
- RAB11FIP2 (RAB11 family interacting protein 2)
- RAI14 (retinoic acid induced 14)
- MRPL19 (mitochondrial ribosomal protein L19)
- PUS7L (pseudouridine synthase 7 like)
- ATXN10 (ataxin 10)
- ATP5MJ (ATP synthase membrane subunit j)
- ATXN2L (ataxin 2 like)
- OR10J1 (olfactory receptor family 10 subfamily J member 1)
- APOOL (apolipoprotein O like)
- PCLAF (PCNA clamp associated factor)
- LMX1B (LIM homeobox transcription factor 1 beta)
- LDB3 (LIM domain binding 3)
- BSPRY (B-box and SPRY domain containing)
- EML3 (EMAP like 3)
- KNOP1 (lysine rich nucleolar protein 1)
- FKBP4 (FKBP prolyl isomerase 4)
- ECEL1 (endothelin converting enzyme like 1)
- ACOT7 (acyl-CoA thioesterase 7)
- CEP290 (centrosomal protein 290)
- ANK2 (ankyrin 2)
- CAPNS1 (calpain small subunit 1)
- HUNK (hormonally up-regulated Neu-associated kinase)
- PTPN12 (protein tyrosine phosphatase non-receptor type 12)
- EHBP1 (EH domain binding protein 1)
- RLBP1 (retinaldehyde binding protein 1)
- HUS1 (HUS1 checkpoint clamp component)
- NIPSNAP1 (nipsnap homolog 1)
- DR1 (down-regulator of transcription 1)
- MAPKBP1 (mitogen-activated protein kinase binding protein 1)
- HNRNPH2 (heterogeneous nuclear ribonucleoprotein H2)
- CACNA1I (calcium voltage-gated channel subunit alpha1 I)
- DDR1 (discoidin domain receptor tyrosine kinase 1)
- DNPH1 (2'-deoxynucleoside 5'-phosphate N-hydrolase 1)
- CDK10 (cyclin dependent kinase 10)
- CENPC (centromere protein C)
- ASB4 (ankyrin repeat and SOCS box containing 4)
- HLA-F-AS1 (HLA-F antisense RNA 1)
- HYOU1 (hypoxia up-regulated 1)
